Organism: Homo sapiens
Source: Enrichr library LINCS L1000 CRISPR KO Consensus Sigs
Set type: genes differentially expressed after knockdown, knockout, mutation or overexpression of the named gene
Resource: https://maayanlab.cloud/sigcom-lincs/#/Download

Up-regulated or higher (245):
ABCA1, ABCG2, AIM2, AK4, AP1S1, AP1S2, ARG1, ARHGAP32, ARHGEF6, ARMCX1, ARPP19, ASPA, ATP5PD, ATP6V1G1, BAMBI, BCAS2, BMP7, CADM1, CAPN3, CARMIL1, CASP10, CCDC6, CCL20, CCNG1, CD48,
CDC42SE1, CDCA4, CFI, CHI3L2, CHL1, CHPT1, CITED1, CLINT1, CLMN, COG7, COPS7A, COPZ2, COQ10B, COX5B, COX7B, COX7C, CPVL, CTSB, CXCL14, CXCL8, CYBA, DCBLD2, DDX3Y, DEFB1, DEFB4A,
DHTKD1, DIRAS3, DLX2, DOK5, DUOX2, EIF1AY, ELOVL2, EVI2A, FABP7, FAM107A, FAM162A, FAM222B, FAR2, FAXDC2, FCGBP, FCMR, FGF13, FMO4, FRZB, FUT8, GAP43, GAPDH, GATM, GFRA1, GLDC,
GLIPR1, GMPR, GNA13, GNAS, GPM6B, GPR137B, GPRC5B, GSPT2, GSTM3, GSTO1, GSTZ1, HAL, HERC5, HEXB, HIGD1A, HNMT, HOMER1, HSPD1, HTRA1, ICAM2, ICAM3, ID4, IFI16, IFI27, IFI44L,
IFI6, IFIT1, IFIT3, IFIT5, IGFBP5, IL6ST, INPP5F, ITGAE, ITM2C, KDM5D, KLF2, KYNU, LAGE3, LAPTM4B, LCN2, LGALS3, LGALS3BP, LIF, LIPT1, LXN, LY86, LY9, LY96, LYPD1, LYRM4,
MAL, MAN1C1, MCUB, MCUR1, MFAP3L, MIA, MLX, MRPL57, MRPS16, MT1E, MT1HL1, MT1X, MT2A, MX1, MX2, MYO5A, NCOA3, NDUFB1, NDUFC1, NELL2, NES, NHP2, NMB, NPM1, NPY1R,
NSA2, NUDT4, OAS1, OAS2, OLFM4, OPHN1, OSBPL9, P2RX5, PADI2, PDE8B, PDK1, PEBP1, PECR, PFDN4, PFN2, PHACTR1, PIP4K2A, PKIA, PLAC8, PLP1, PMEPA1, PMP2, PNO1, POLR3G, PPBP,
PRKCA, PTK2, PTPRZ1, PTX3, QKI, RAB8B, RAPGEF2, RCAN1, RGS10, RMDN1, RNASET2, RNF128, RNF144A, RPL26L1, RPL36, RPS26, RPS27L, RPS4Y1, RRAGD, RSAD2, S100A10, S100B, SCAND1, SCML1, SELL,
SERINC3, SIRT5, SLAMF7, SLC25A15, SLC2A1, SNRPD2, SNX10, SORD, SORL1, SOX10, SP110, SPCS3, SPINK1, SPINK4, SRRD, STIMATE, STOM, STX12, SURF1, SYT11, TCN1, TCTA, TENT5C, THBS2, TIMM22,
TIMM8B, TMEM140, TMEM223, TMOD1, TMT1A, TNC, TNFRSF12A, TREM1, TRIM22, TSNAX, TSPAN31, TSPAN7, UGCG, UQCRH, VNN1, WASHC4, ZIC1, ZMAT3, ZNF706, ZNF91

Down-regulated or lower (243):
RAD51AP1, MED24, TPSB2, TMSB15A, PRG2, PDGFRA, PTMS, PLCXD1, CLIP2, MUC5B, BCAP31, GSTA1, RAMP1, SNRPB, CST1, P4HTM, TOX3, PRSS8, FADS2, GOLGB1, BAD, MEIS1, AGTR1, LIMCH1, LRFN4,
ATP2A3, MEX3D, G6PD, PRPF8, CXCL9, FBN2, SPARCL1, COL4A5, RALGPS1, KDM6A, LTF, FASN, ARID1A, RCAN2, PLXNB2, NINL, SPINT1, FGFR3, PGD, LRP5, UPF3B, SCGB1D2, EIF1AX, BSG, KIF20A,
PLXND1, BICC1, CDC25B, DGKZ, TFF3, TPSAB1, ESPL1, NLRP2, PIP, SCGB1A1, DNMT3A, DNMT1, GJA1, AQP3, INA, SLC25A1, PRTN3, CACNA1D, PLA2G4A, CACNB2, DAB2, VCP, SRGN, LAMA5, SPINT2,
COL4A6, PPL, PLXNA1, ZNF395, NUPR1, DSC3, SIK1, DUSP2, LOXL1, TCIM, ABCA2, MEST, FBLN1, AKT1, IFT122, PMP22, DACH1, AP2M1, PERP, PTGS2, TSC2, PUDP, COL1A2, MED14, EXT1,
EPS8L2, GREM1, RACGAP1, RAD23B, ISYNA1, IRF6, TCEAL9, BASP1, ALDH1A1, ACSL1, SLIT2, GOLM1, CITED2, CCL13, ZNF750, GNA11, DSP, CRCT1, TLN1, EXOC3, PKD1, CST6, ARHGAP29, CRIM1, ABCG1,
TRIB3, MGLL, KRT18, EREG, TENT4A, BCAM, JPT2, TRPM4, CAMKK2, TRAPPC3, CRISP3, KCNH2, KRT19, SEMA6A, CD40, WDR7, TPM2, STXBP2, PLPP2, CNOT3, CALD1, COXFA4L2, EGFL6, KIDINS220, FGFR1,
FLNA, ARNT2, ACADVL, NAXD, TSPAN12, KRT7, SCGB2A2, DGCR2, RGS13, PDHX, WLS, KDELR1, NNMT, EIF2AK1, ZNF331, GSE1, UPK1B, TP63, MAP7, PDCD6, BGN, EXPH5, LGR4, SNAP25, AGR2,
SLC6A8, SMC1A, KRAS, CTSV, EFHD2, RGCC, STK39, SLC38A1, DLG5, FZD10, TGFB1, FSTL1, MYO6, COL15A1, FTH1, CACNA2D2, GNAI1, COL6A2, BCAT2, ACTN4, SLC3A1, PTK7, CD46, NXN, SLC16A6,
TST, ENPP2, PKP2, DDAH1, KRT8, PLXNA2, EIF3B, CBX1, SCGB2A1, CPB1, CEACAM6, INTS1, SFTPD, HPGD, NFATC3, MAOA, FABP4, PRAME, SDHA, SHC1, FARP1, KCNK3, ELANE, MTCL1, CDC42EP3,
SNRNP200, CEBPA, MMP2, CCNB2, PSMD3, SREBF1, PAXIP1, KRT5, RIN2, GLOD4, CHGB, ZDHHC11, FOXM1, CHN1, SLC1A1, PMM1, UBA1, DDX3X

Gene list: IGSF5
